Organism: Homo sapiens
Source: Harmonizome dataset CMAP Signatures of Differentially Expressed Genes for Small Molecules
Set type: small molecule perturbation
Association: gene-small molecule associations by differential expression of gene following small molecule perturbation
Measurement: gene expression by microarray

Increased expression (100):
AFG2B, ANP32A, AP1S1, APOC1, APP, ATP9A, BBS7, BCL11A, BIRC3, BLTP1, BRD4, BTN3A1, CCDC6, CCDC85C, CCN1, CCN2, CDKL3, CEACAM6, CLCN4, CNNM1, COL3A1, CXCL3, DIP2A, DIPK1A, F3,
FGF2, GABPA, GADD45B, GK, GLYR1, GPATCH2L, GTPBP4, HDAC9, HDGFL3, HRH1, IFIT1, IFIT2, IKZF5, IPO8, IRF1, ITSN1, KIDINS220, KLF13, KRIT1, LMNB1, MDFI, MTAP, MTUS1, NAV3, NEK9,
NOTCH1, NRP1, NRXN3, NSD3, NUPR1, OASL, OPRL1, PAFAH2, PANK3, PEX7, PHTF2, PIP5K1A, PLEKHM2, PMEL, POLR3C, PPFIA1, PPP4R3A, PTPN18, QKI, RAB28, RNASEH2B, RNF19B, RNF41, RUNDC3B, RUSC2,
SCARB1, SERPINE1, SERTAD3, SKIL, SLC1A4, SLC43A1, SMC1A, SNAPC5, SPSB3, SPTLC1, STK16, STX6, SYDE1, TK2, TNK1, TRIB3, UTRN, VEGFA, VNN1, VWA8, WDFY3, WWC1, ZC3H7B, ZNF165, ZNF609

Decreased expression (97):
CARM1 AUH TAF13 GAMT ALKBH4 KLHL36 ANAPC2 HSPA2 WDR18 SLC29A2 ABITRAM LZTR1 LYPLA2P1 LPAR6 ZBTB39 BBOF1 SCARA3 ARMC6 PARD6A MPP3 PPP2R1A SPSB1 CCNO NDE1 SNTA1
SERPINB5 SLC14A1 SLC38A12 ZNF862 PIEZO1 CBX7 CALCOCO1 NSD1 USP27X ZBED1 CLDN15 DDB2 FARP2 SPEG FOXJ2 ITGB2 C8ORF60 RCBTB2 DHRS11 CSGALNACT1 HOXC8 SUZ12P1 ECI1 ZNF574 CARD8
CYP26B1 LRRC37A3 HLX CHKB MMP1 GIT1 TRAPPC12 MFGE8 IER3IP1 LRRC49 IREB2 CEMIP IFI30 AP3M2 RESF1 METTL1 GPRASP3 GRAMD4 ATP8B1 FAM53B KIAA0513 USB1 SMCO4 ZNF222 CLSPN
EHD3 DBF4B ZRSR2 CAPN15 KLHL3 ATAD2 SALL2 MFSD11 ACTR8 TMEM132A FBXO2 ZDHHC7 ST3GAL5 ORC1 AXIN1 ABHD8 SELENBP1 METTL25B SPOUT1 NBEAL2 ZNF230 PTDSS2

Gene set: naftifine-7273
